Organism: Homo sapiens
Source: PTMsigDB
Category: sites that change under a drug in P100 assays

Proteins with sites that go up (78):
- ACAP2 (ArfGAP with coiled-coil, ankyrin repeat and PH domains 2): S521 up
- ACIN1 (apoptotic chromatin condensation inducer 1): S825 up
- AFAP1L1 (actin filament associated protein 1 like 1): S745 up
- AJUBA (ajuba LIM protein): S263 up
- ANXA2 (annexin A2): S127 up
- ARFGAP2 (ARF GTPase activating protein 2): S432 up
- ARHGAP35 (Rho GTPase activating protein 35): S1179 up
- ARHGEF16 (Rho guanine nucleotide exchange factor 16): S174 up; S191 up
- BAG3 (BAG cochaperone 3): S173 up; S279 up
- C11orf58 (chromosome 11 open reading frame 58): S17 up
- C9orf78 (chromosome 9 open reading frame 78): T253 up
- CAP1 (cyclase associated actin cytoskeleton regulatory protein 1): S308 up
- CBS (cystathionine beta-synthase): S199 up
- CDK1 (cyclin dependent kinase 1): Y15 up
- CDK17 (cyclin dependent kinase 17): S180 up
- CDK2 (cyclin dependent kinase 2): Y15 up
- CDK3 (cyclin dependent kinase 3): Y15 up
- CEP170 (centrosomal protein 170): S1205 up
- CFDP1 (chromatin remodeling protein CFDP1): S250 up
- CRACDL (CRACD like): T837 up
- CRIP2 (cysteine rich protein 2): S115 up
- DAB2IP (DAB2 interacting protein): S978 up
- DBNL (drebrin like): T291 up
- DPYSL2 (dihydropyrimidinase like 2): T509 up
- DSG2 (desmoglein 2): T922 up
- DST (dystonin): S1382 up
- EPN3 (epsin 3): S264 up
- FGD1 (FYVE, RhoGEF and PH domain containing 1): S82 up
- GEMIN7 (gem nuclear organelle associated protein 7): T3 up
- GIGYF2 (GRB10 interacting GYF protein 2): S30 up
- H1-10 (H1.10 linker histone): S31 up
- HEXIM2 (HEXIM P-TEFb complex subunit 2): S53 up
- INF2 (inverted formin 2): S359 up
- JUN (Jun proto-oncogene, AP-1 transcription factor subunit): S58 up
- KHDRBS1 (KH RNA binding domain containing, signal transduction associated 1): S20 up
- LARP1 (La ribonucleoprotein 1, translational regulator): S554 up
- LARP7 (La ribonucleoprotein 7, transcriptional regulator): S261 up
- LATS1 (large tumor suppressor kinase 1): S613 up
- LIN54 (lin-54 DREAM MuvB core complex component): S310 up
- LMNA (lamin A/C): S22 up
- LUZP1 (leucine zipper protein 1): S440 up
- MACF1 (microtubule actin crosslinking factor 1): S1367 up
- MAP1B (microtubule associated protein 1B): T2034 up
- MAPK3 (mitogen-activated protein kinase 3): Y204 up
- MCM2 (minichromosome maintenance complex component 2): S13 up
- MISP (mitotic spindle positioning): S394 up
- MTFR1 (mitochondrial fission regulator 1): S119 up
- NCBP1 (nuclear cap binding protein subunit 1): S22 up
- NCOA2 (nuclear receptor coactivator 2): S771 up
- NOLC1 (nucleolar and coiled-body phosphoprotein 1): S397 up
- NUMA1 (nuclear mitotic apparatus protein 1): S1225 up
- NUP93 (nucleoporin 93): T766 up
- OTUD7B (OTU deubiquitinase 7B): S100 up
- PDLIM7 (PDZ and LIM domain 7): T251 up
- PKP3 (plakophilin 3): S95 up
- POLR1G (RNA polymerase I subunit G): S172 up
- PPFIA1 (PPFI scaffold protein A1): T761 up
- PPFIBP1 (PPFIB scaffold protein 1): S37 up
- PPP1R12A (protein phosphatase 1 regulatory subunit 12A): S507 up
- PPP1R1B (protein phosphatase 1 regulatory inhibitor subunit 1B): S45 up
- PTGES3 (prostaglandin E synthase 3): S113 up
- RPLP1 (ribosomal protein lateral stalk subunit P1): S104 up
- RSL1D1 (ribosomal L1 domain containing 1): S427 up; S361 up
- SF3B1 (splicing factor 3b subunit 1): T223 up
- SMARCA5 (SNF2 related chromatin remodeling ATPase 5): S116 up
- SMG1 (SMG1 nonsense mediated mRNA decay associated PI3K related kinase): T3550 up
- SRGAP2 (SLIT-ROBO Rho GTPase activating protein 2): S916 up
- TBC1D22A (TBC1 domain family member 22A): T51 up
- TFPT (TCF3 fusion partner): S249 up
- TMSB10 (thymosin beta 10): T23 up
- TNIP1 (TNFAIP3 interacting protein 1): S266 up
- TOP2A (DNA topoisomerase II alpha): S4 up
- TOP2B (DNA topoisomerase II beta): S1581 up
- TPD52L2 (TPD52 like 2): S166 up
- TRIO (trio Rho guanine nucleotide exchange factor): S2631 up
- TRPS1 (transcriptional repressor GATA binding 1): T826 up
- WBP11 (WW domain binding protein 11): S181 up
- ZNF740 (zinc finger protein 740): S44 up

Proteins with sites that go down (84):
- ABI1 (abl interactor 1): S225 down
- ADGRL2 (adhesion G protein-coupled receptor L2): S1430 down
- AFF4 (ALF transcription elongation factor 4): S814 down
- AHNAK2 (AHNAK nucleoprotein 2): S593 down
- AKAP12 (A-kinase anchoring protein 12): S514 down
- ATL1 (atlastin GTPase 1): S10 down
- AUTS2 (activator of transcription and developmental regulator AUTS2): S1233 down
- BAIAP2 (BAR/IMD domain containing adaptor protein 2): S2 down
- BCL2L12 (BCL2 like 12): S273 down
- BCLAF1 (BCL2 associated transcription factor 1): S512 down
- CANX (calnexin): S583 down
- CD2AP (CD2 associated protein): S224 down
- CD44 (CD44 molecule (IN blood group)): S706 down
- CDK12 (cyclin dependent kinase 12): S685 down
- CELSR2 (cadherin EGF LAG seven-pass G-type receptor 2): S2648 down
- CFL1 (cofilin 1): S3 down
- CLASP2 (cytoplasmic linker associated protein 2): S596 down
- CRTC1 (CREB regulated transcription coactivator 1): S113 down
- CTNNB1 (catenin beta 1): S191 down
- DES (desmin): S28 down
- DSN1 (DSN1 component of MIS12 kinetochore complex): S58 down
- DSTN (destrin, actin depolymerizing factor): S3 down
- DYNC1I2 (dynein cytoplasmic 1 intermediate chain 2): S81 down
- EEIG1 (estrogen-induced osteoclastogenesis regulator 1): S251 down
- EIF2A (eukaryotic translation initiation factor 2A): S506 down
- EIF4ENIF1 (eukaryotic translation initiation factor 4E nuclear import factor 1): S577 down
- EMD (emerin): S171 down
- ENAH (ENAH actin regulator): S508 down
- EPB41L2 (erythrocyte membrane protein band 4.1 like 2): S598 down
- ERBIN (erbb2 interacting protein): S1286 down
- FAM193B (family with sequence similarity 193 member B): S785 down
- FARP1 (FERM, ARH/RhoGEF and pleckstrin domain protein 1): S427 down
- GPS1 (G protein pathway suppressor 1): S474 down
- HACD3 (3-hydroxyacyl-CoA dehydratase 3): S114 down
- HNRNPM (heterogeneous nuclear ribonucleoprotein M): S575 down
- IGF2R (insulin like growth factor 2 receptor): S2409 down
- KIDINS220 (kinase D interacting substrate 220): S1555 down
- LDB1 (LIM domain binding 1): S302 down
- MAPK1IP1L (mitogen-activated protein kinase 1 interacting protein 1 like): S15 down
- MAPKAPK5 (MAPK activated protein kinase 5): T368 down
- MED19 (mediator complex subunit 19): S226 down
- MKI67 (marker of proliferation Ki-67): S1131 down; S357 down
- MTCL1 (microtubule crosslinking factor 1): S263 down
- NCAPH2 (non-SMC condensin II complex subunit H2): S284 down
- NOL7 (nucleolar protein 7): S133 down
- NUP210 (nucleoporin 210): T1844 down
- PA2G4 (proliferation-associated 2G4): S2 down
- PCDH1 (protocadherin 1): S984 down
- PHC3 (polyhomeotic homolog 3): S842 down
- PLEC (plectin): S4382 down
- PPHLN1 (periphilin 1): S73 down
- PPP1R18 (protein phosphatase 1 regulatory subunit 18): S133 down
- PRICKLE2 (prickle planar cell polarity protein 2): S695 down
- PRMT2IP (PRMT2 interacting protein): S586 down
- PRRC2A (proline rich coiled-coil 2A): S1147 down
- PTDSS2 (phosphatidylserine synthase 2): S16 down
- RAB8A (RAB8A, member RAS oncogene family): S185 down
- RANBP2 (RAN binding protein 2): S1443 down
- RBMX (RNA binding motif protein X-linked): S88 down
- REEP4 (receptor accessory protein 4): S152 down
- RNF113A (ring finger protein 113A): S6 down
- ROBO1 (roundabout guidance receptor 1): S1055 down
- RPGR (retinitis pigmentosa GTPase regulator): S418 down
- SCARF2 (scavenger receptor class F member 2): S742 down
- SCRIB (scribble planar cell polarity protein): S504 down
- SELENON (selenoprotein N): S13 down
- SEPTIN9 (septin 9): S85 down
- SLC4A7 (solute carrier family 4 member 7): S233 down; S242 down
- SNX3 (sorting nexin 3): S72 down
- SPTBN1 (spectrin beta, non-erythrocytic 1): T2187 down
- SRSF11 (serine and arginine rich splicing factor 11): S449 down
- SVIL (supervillin): S707 down
- TERF2 (telomeric repeat binding factor 2): S365 down
- TEX2 (testis expressed 2): S295 down
- TMEM201 (transmembrane protein 201): S454 down
- TMPO (thymopoietin): S306 down; T208 down; T74 down
- TOMM70 (translocase of outer mitochondrial membrane 70): S91 down
- TP53I11 (tumor protein p53 inducible protein 11): S14 down
- TRIP12 (thyroid hormone receptor interactor 12): S100 down
- UFD1 (ubiquitin recognition factor in ER associated degradation 1): S247 down
- UHRF2 (ubiquitin like with PHD and ring finger domains 2): S667 down
- WFS1 (wolframin ER transmembrane glycoprotein): S235 down
- YTHDC1 (YTH N6-methyladenosine RNA binding protein C1): S424 down
- ZC3H13 (zinc finger CCCH-type containing 13): S1208 down

Proteins with sites that go both ways (4):
- DCAF1 (DDB1 and CUL4 associated factor 1): S1000 down; S255 up
- NUP107 (nucleoporin 107): S37 down; S86 up
- SRRM1 (serine and arginine repetitive matrix 1): S626 down; S560 up; S562 up; S713 down
- ZC3H18 (zinc finger CCCH-type containing 18): S534 down; S868 up

Signature: LOSMAPIMOD
